# Acetazolamide-250 mg/kg in Corn Oil-Rat-Liver-3d

Organism: Rattus norvegicus
Source: Enrichr library DrugMatrix
Set type: genes differentially expressed in rat or human cells and tissues after a compound
Resource: https://ntp.niehs.nih.gov/drugmatrix/

Up-regulated or higher (313):
Tmem256, CES5, Ran, Nedd8, Sec11a, Slc38a3, Itpa, Pemt, Srm, Tram1, Myo1b, Secisbp2l, Sephs2, Rpl18, Eif2s2, Hibadh, Ube2b, Tspan12, Ivns1abp, Apoe, Gk, Mgmt, Hspbp1, Selenof, Dynll1,
Sf3b2, Cyp3a18, Rps8, Urah, Otc, Pfdn5, Washc3, Mal2, Hmgn1, Enpep, Slc7a7, Slc10a1, Adtrp, Ssr2, Eef1e1, Fbxo9, Unc50, Ldhal1, Mrpl28, Mtch2, Alad, Alb, Ugdh, Bcas2, Psmd6,
Nqo1, Pon2, Lsm5, Ipo7, Rad23b, RGD1564906, Tmed2, Cyp2c11, Dynll2, Pgam1, Mxd4, Rcbtb2, Rpl10a, Atp5po, S100a16, Ctsl, Rps10, Dstn, Rps20, Urod, Rps5, Uqcrc2, Fbxo7, Tuba1b, C17h6orf62-ps1,
Ca3, Xirp1, Zfx, Mpc1, Slc40a1, Fads1, Slc3a2, Tubb4b, Comt, Sdcbp, HIAT1, Prdx4, Rbbp7, Hnrnpm, Nme3, Mst1, Pop5, Clpx, Vtn, Rbm25l1, Npm1, Mtss1, Stt3b, Dnajc15, Nipsnap1,
Cd302, Psma6, Plpp5, Sult1e1, Ppp2r1b, Srek1ip1, Ubqln1, Maob, Canx, Apoa5, Use1, Sc5d, Tmed7, Havcr1, F10, RGD1561181, Ak4, Gars1, Mrps12, Gstm1, Pdia3, Mrps7, Herpud1, Cdc50a, Timm8a1,
C1galt1c1, Wsb2, Nudt4, Acp2, Eif5, Pgrmc1, Ubl3, Map3k12, Cdc42, Slco1a1, Mterf4, Pdcd2, Gdi2, Psmc5, Immt, Msl2, Emc2, Mtarc2, Eif4ebp1, Cept1, Lamp1, Nme2, Mrps24, Jade1, Psmg1,
Cyp2f4, Hprt1, Arf4, Slc39a8, Rnls, Swi5, Smim14, Dpyd, Vdac3, Esd, Selenoi, LOC685548, Glul, Ndufa5, Hnrnpk, Arl1, Rbm8a, Timm13, Bri3, Pdpk1, Tm4sf4, Rpl32, Mat2b, LOC120101643, C8b,
Cycs, Gstp1, Gsta2, Spp2, Cyp2c6, Rpl23, Ephx1, Tm9sf2, Psma1, Cyp2c22, Ugp2, Mdh2, Sorbs2, Csde1, Fabp7, Erlin1, Pgcka1, Abcb6, Cltc, Ndufb11, Btf3, Myd88, Atp5pb, Kdelr2, Cdo1,
Osbpl9, Sod1, Sult2a1, Rpsa, Cisd1, Apcs, Pdia4, Rnase4, Rab5if, Nme1, Dram2, Mrps30, Plau, Dusp7, Fech, Txn1, Pacc1, Cars1, Avpr1a, Akr1d1, Cxxc5, Fth1, Arl8b, Mrpl43, Arf5,
Cand1, Ctsc, Rps3a, Churc1, Acadl, Gnpnat1, Rpl39, Babam2, Sar1b, Nfe2l2, C9, Atp5f1a, Cdh1, Glyatl2, Nr1h4, Klf4, Rpp14, Chchd3, Pon1, Lypla2, Sub1, Ndufb5, Psmb7, Hnrnpa1, Thada,
Spcs3, Acsl4, Magt1, Uqcrh, Papola, Psme1, Tusc3, Rbis, Txndc12, Gjb1, Yipf5, C1qbp, Cyp1a2, Cyp51, Hacd2, Aasdhppt, Timm23, Pitpnb, Cops6, Hadh, Rpl6, Ybx3, Pgk1, Gfm1, Snx3,
Hspe1, Ufsp2, Srsf11, Rhot1, Eef1b2, Asgr1, Nop58, Serpina10, Rps17, Gc, Mbl1, Bzw1, Il1rap, Sult1a1, Psat1, Tmem97, Nifk, Akr1c14, Rack1, Akr7a3, Rps19, F5, Nudt21, Cfi, Ankrd13c,
Mrpl27, Snx5, Slc16a1, Crot, Rnf128, C4bpb, RGD1563521, St3gal6, SULT1C1, Rexo4, Snrpel1, Tcp1, Gbe1

Down-regulated or lower (287):
Abcc6, Abhd14b, Abi1, Acaa1b, Acaa2, Acadm, Acadvl, Acly, Acsl1, Acss2, Acta2, Adamtsl4, Adh1c, Adhfe1, Adora3, Agpat2, Agt, Ahcy, Akr1a1, Aldh3a2, Amacr, Anapc11, Ang, Anp32a, Anpep,
Aox1, Apoa1, Apoa2, Apoc1, Arap1, Arg1, Asgr2, Asic3, Tat, Atf3, Atp5f1c, Atp5f1d, Atp5mc1, Atp5mc2, Atp5mc3, Atp6ap2, Azgp1, Baat, Banf1, Bsg, Btg2, C1qa, C3, C4bpa, C5l1,
Ca5a, Capn15, Cavin3, Cbs, Ccdc47, Ccl6, Cd74, Cdh17, Cebpa, Chst10, Cisd3, Cldn3, Clta, Clu, Cmbl, Cmtr1, Copz1, Cox5a, Cp, Cpb2, Cpn1, Csad, Cse1l, Csrp1, Ctdsp1,
Cuta, Cxcl12, Cyb5a, Cyp2e1, Cyp3a23-3a1, Cyp4f6, Degs1, Dexi, Dgat2, Dnajc3, Dnase1l3, Dpagt1, Eci3, Eef2, Ehhadh, Epcam, Ephx2, Etfb, Ethe1, Fabp1, Fads2, Fam120a, Fasn, Fbp1, Fcna,
Fetub, Fgb, Fos, Foxa2, Ftcd, Furin, G0s2, G6pc1, Gamt, Gcgr, Ghdc, Glod5, Gnmt, Grhpr, Gsta3, Gstt3, Hacl1, Hadhb, Hao2, Helz2, Hexa, Hhex, Hmga2, Hp, Hrg,
Hspa5, Hspa8, Iah1, Ibsp, Icam1, Ier2, Inhbe, Isca2, Isyna1, Itih3, Kank1, Katnbl1, Kcna2, Kdelr1, Khk, Pnp, Kynu, Lamtor1, Lcat, Ldha, Litaf, Lman1, LOC100910973, Mag, Map2k5,
Mcee, Mgat3, Mgat4b, Mif, Mrps35, Mrps5, Msrb1, Mtarc1, Napa, Ndufa3, Nherf1, Ninj1, Nit1, Nit2, Nlgn2, Npc2, Nr1h3, Nrbp2, Nrep, Orm1, Osgin1, Oxa1l, Pabir1, Pah, Pbld1,
Pccb, Pck1, Pecr, Perp, Pex5, Pgap6, Phb2, Phlda3, Pigr, Pklr, Plbd2, Plg, Pmvk, Pold4, Polr2i, Popdc2, Ppa1, Ppdpf, Ppp2r5e, Prdx1, Prelid1, Prkd3, Prodh1, Prph, Psmb3,
Psmb4, Psmc4, Pts, Pxmp2, Pxylp1, Rab11a, Rab17, Rab29, Rab8b, Rarres2, Rbp1, Rdh11, Rida, Rnf10, Rpl10, Rpl12, Rps11, Rps15, Rraga, Rrp7a, RT1-Da, Rybp, Scp2, Sdf2l1, Sdhb,
Selenbp1, Selenop, Serf2, Serpina3c, Serpina3m, Serpina3n, Serpind1, Serping1, Serpini2, Sert1, Shmt2, Slc19a2, Slc22a1, Slc22a18, Slc22a7, Slc25a10, Slc25a25, Slc25a30, Slc27a2, Slc66a2, Slco2b1, Slpi, Smad5, Smpdl3a, Snw1,
Sparc, Srd5a1, Srsf5, Stac3, Stat2, Stmn1, Stmp1, Sult1b1, Sumo3, Sypl1, Tacr1, Tagln2, Taldo1, Tars1, Tceal8, Tfrc, Tln2, Tmem14c, Tmem150a, Tmem176a, Tmem38b, Tmem53, Tor1a, Trir, Tsc22d1,
Tsku, Tst, Ttn, Tyrobp, Upb1, Vdac2, Vkorc1, Vps51, Wbp1l, Wbp2, Wdr83os, Wfdc2
